Set: LJP006 MDAMB231 24H-A443654-0.37
Species: Homo sapiens
Database: Enrichr library LINCS L1000 Chem Pert
Set type: genes differentially expressed after treatment with a drug or compound
Resource: https://clue.io/

Up-regulated or higher (95):
A2M, ADH1B, ADM, ANKRD10, ANKRD11, ARHGEF7, ASPN, ATF4, BACH2, CCNL1, CDC50B, CDKN1B, CEBPG, CES1, CHERP, CPSF1, CSGALNACT2, CSTA, DDIT3, DDX21, DNAJB1, DUSP3, EIF2AK3, FOXO1, GADD45B,
GPM6B, GPNMB, H1-2, H2AC25, HERPUD1, HEY1, HLA-DQA1, HOPX, HSPA1A, HSPA6, IL1RN, KLF10, KPNA2, KRT19, LDLR, LSR, MAFB, MAFG, MAPT, MT1F, MUC16, MXRA5, MYC, MYO1D, NEB,
NID1, OLFML2A, PCBP2, PCDH7, PDE2A, PELI1, PELI2, PHGDH, PLPBP, PRKCB, PTGIS, PTP4A2, RAPGEF5, RGCC, RGS16, RGS5, RNF138, RNMT, RSL1D1, RSRP1, SAT1, SCG5, SERPINB2, SERPINF1, SFN,
SLC35F2, SMAD1, SNX6, SPEN, SPON1, SQLE, SSPN, TMT1A, TNS1, TPP1, TSC22D3, TSPAN7, TUBB2A, UPP1, USP36, VWF, XIST, YARS1, ZFP36, ZFP36L2

Down-regulated or lower (89):
ABCC4, ADRB2, ALCAM, AMIGO2, ANXA6, ARPC1B, AXL, BAG2, BASP1, BEX3, BNIP3, CCL5, CETN3, CHI3L1, CIRBP, CLIC1, COTL1, CYP1B1, DCTD, DLD, DYNLT1, DZIP3, ELAC2, ELOVL6, EPHB2,
ETV1, FBN1, FNDC3B, FSTL1, FUT8, FZD7, GALNT10, GALNT7, GANAB, GZMK, HLA-DQA1, IFI35, IFI6, IFIT1, IGFBP1, IGFBP4, ISG15, KCNMA1, KCNN4, LGALS3BP, LOXL2, LXN, MAPK13, MYCBP, MYOF,
NFE2L3, NME7, PAPSS2, PCM1, PCNA, PHACTR2, PIN1, PLAT, PLPP2, PPA2, PSIP1, PSMD4, PWP1, PXDN, QSOX1, RAD23B, RASA1, SCCPDH, SERPINE2, SLC12A2, SLC16A3, SLC26A2, SOAT1, SOX9, SPP1,
SRGN, STAT1, STC1, SYNM, SYT1, TGM2, THYN1, TUSC3, UAP1, USP7, WDTC1, WNT5A, WWTR1, ZBTB38
